ZSWIM1
Homo sapiens, Harmonizome dataset CM4AI KOLF21J CRISPRi Gene Perturbation Atlas

zinc finger, SWIM-type containing 1.  (NCBI Entrez Gene Database, 90204)

Set type: gene perturbation
Association: gene-gene perturbation associations by differential expression of gene A following perturbation of gene B
Measurement: gene expression by RNA-seq

Increased expression (227):
UNC93A, RHCG, PRAP1, KRT86, RSPH10B2, MEIOB, LMOD3, LMNTD2, TRIM34, KCND1, SHE, PRB2, TTLL9, SLC28A2, SHOX2, TMSB15C, CFAP47, SAXO4, OR52A5, ADCY4, PDCD1, GJB1, PENK, LGALS9, DDX53,
SGPP2, SIGLEC1, SLC39A5, FLI1, SSTR3, OR2B6, LILRB3, LRG1, OPRL1, TOMM20L, OR10A6, CEP295NL, NFAM1, SIGLEC7, RFPL3, MUC20, MPL, AIRE, FAM181A, FAM181B, TNFSF4, LVRN, NMUR1, IL2RB, TBATA,
LBX2, UBE2U, OR2AJ1, ARPP21, FABP12, MISP, SPINK13, LRRC63, CES4A, HES2, TRIM10, LAPTM5, DUSP8, CEACAM8, TBC1D3L, C1QTNF9B, NEURL3, ACE2, PCDHGC4, TAS1R2, BNC1, CCER2, TTLL13, CIMIP3, LOC124902436,
C20orf204, CIBAR2, UBE2L5, H2AC1, DNAAF8, PLAAT2, NPFF, APOBEC1, PDE1B, MEP1A, FAM90A26, CYP3A4, ELF4, SLC6A19, SLC46A3, IGFL3, HEATR9, FPR1, FPR2, ELAVL4, TLR1, NHLRC1, OVOL3, CACNA1S, OR7C1,
AMBN, CCDC17, ZNF436, PLIN1, RNASE7, PRSS55, DQX1, TSLP, HHATL, CXCR5, RNASE11, INHA, TMEM204, PLET1, ZNF541, RNF112, RAD21L1, MAGEB17, CMTM5, COIL, FNDC1, TMEM132D, KCNK3, CTAGE9, SLA2,
HAVCR1, TRADD, SPINK9, RIPPLY2, PIP, FCRLB, PRTN3, C1orf105, CAPSL, EXD1, ZPBP, EGR2, FBXO40, CER1, HKDC1, CPA5, CPA2, FIBIN, DRD1, DRD4, CRHR1, HCK, GALNTL5, ABHD1, ANKRD33,
APOL6, TICAM1, OR6B1, IRX4, FCAR, CD226, EIF4E1B, MS4A12, GALNT9, ANGPTL3, SLCO1C1, ZNF396, ZNF648, IFNK, CLNK, SLX1A, KRTAP13-4, ANKRD30B, CHRM1, PRR15L, SNAI2, SPDEF, MEIG1, CD22, SUN5,
MLC1, AOC3, DAND5, ORMDL1, TSSK1B, WDR89, SMARCD2, XYLB, RHOBTB3, DIO2, KHK, SLC7A5, UGDH, MLH1, FBH1, TDRD5, NUS1, SOD1, ANKAR, EXOSC6, ZNG1C, LYST, PPP1R26, GPCPD1, LYPD5,
TPGS2, TACC2, CCDC181, GP1BA, GLS2, E2F4, ABCB1, MEX3C, PRMT7, NPPA, PREP, ZNF649, PLSCR2, MAFA, PDE6G, TMEM79, EMILIN3, KRTDAP, ZNF517, ADAMTS5, ROBO3, DTX3, ME2, DMC1, ZNF696,
ZNF454, RAD51

Decreased expression (115):
- AURKC (aurora kinase C)
- ARID5A (AT-rich interaction domain 5A)
- SLC10A1 (solute carrier family 10 member 1)
- MYO3B (myosin IIIB)
- TP53TG5 (TP53 target 5)
- HS3ST1 (heparan sulfate-glucosamine 3-sulfotransferase 1)
- KCNK10 (potassium two pore domain channel subfamily K member 10)
- MUC1 (mucin 1, cell surface associated)
- PANO1 (proapoptotic nucleolar protein 1)
- ZNF583 (zinc finger protein 583)
- SEMG1 (semenogelin 1)
- FAM186A (family with sequence similarity 186 member A)
- DUSP15 (dual specificity phosphatase 15)
- PMEPA1 (prostate transmembrane protein, androgen induced 1)
- GSTT2 (glutathione S-transferase theta 2 (gene/pseudogene))
- OTX1 (orthodenticle homeobox 1)
- FBXL18 (F-box and leucine rich repeat protein 18)
- DNAH1 (dynein axonemal heavy chain 1)
- FGF18 (fibroblast growth factor 18)
- EIF3CL (eukaryotic translation initiation factor 3 subunit C like)
- GABRA1 (gamma-aminobutyric acid type A receptor subunit alpha1)
- DPYD (dihydropyrimidine dehydrogenase)
- ZNF772 (zinc finger protein 772)
- LEF1 (lymphoid enhancer binding factor 1)
- APOBEC4 (apolipoprotein B mRNA editing enzyme catalytic polypeptide like 4)
- ZEB1 (zinc finger E-box binding homeobox 1)
- NHLH1 (nescient helix-loop-helix 1)
- YIPF7 (Yip1 domain family member 7)
- KY (kyphoscoliosis peptidase)
- CALY (calcyon neuron specific vesicular protein)
- BGN (biglycan)
- NOTCH4 (notch receptor 4)
- DRC3 (dynein regulatory complex subunit 3)
- SHC4 (SHC adaptor protein 4)
- IGSF6 (immunoglobulin superfamily member 6)
- KLK14 (kallikrein related peptidase 14)
- KIAA2013 (KIAA2013)
- ESR1 (estrogen receptor 1)
- GJD3 (gap junction protein delta 3)
- ALX3 (ALX homeobox 3)
- COL17A1 (collagen type XVII alpha 1 chain)
- HBS1L (HBS1 like translational GTPase)
- RNASEH2A (ribonuclease H2 subunit A)
- LCP1 (lymphocyte cytosolic protein 1)
- MAP2K5-DT (MAP2K5 divergent transcript)
- PTMS (parathymosin)
- HMGN3 (high mobility group nucleosomal binding domain 3)
- NPY1R (neuropeptide Y receptor Y1)
- DLGAP1 (DLG associated protein 1)
- PALLD (palladin, cytoskeletal associated protein)
- ECRG4 (ECRG4 augurin precursor)
- MSL2 (MSL complex subunit 2)
- PRSS12 (serine protease 12)
- NMNAT1 (nicotinamide nucleotide adenylyltransferase 1)
- ABHD17C (abhydrolase domain containing 17C, depalmitoylase)
- PLD6 (phospholipase D family member 6)
- TWIST2 (twist family bHLH transcription factor 2)
- ZNF559 (zinc finger protein 559)
- GBF1 (golgi brefeldin A resistant guanine nucleotide exchange factor 1)
- ZNF329 (zinc finger protein 329)
- TULP1 (TUB like protein 1)
- SHISA4 (shisa family member 4)
- C4orf33 (chromosome 4 open reading frame 33)
- SMC1B (structural maintenance of chromosomes 1B)
- MMP21 (matrix metallopeptidase 21)
- TMEM35A (transmembrane protein 35A)
- STX19 (syntaxin 19)
- COL6A2 (collagen type VI alpha 2 chain)
- BCL2L14 (BCL2 like 14)
- HEATR5A (HEAT repeat containing 5A)
- WDR70 (WD repeat domain 70)
- TNFRSF10A (TNF receptor superfamily member 10a)
- CHRDL1 (chordin like 1)
- PDE6B (phosphodiesterase 6B)
- EGLN3 (egl-9 family hypoxia inducible factor 3)
- NR5A2 (nuclear receptor subfamily 5 group A member 2)
- PHLDB1 (pleckstrin homology like domain family B member 1)
- VPS8 (VPS8 subunit of CORVET complex)
- PKIG (cAMP-dependent protein kinase inhibitor gamma)
- LYPD3 (LY6/PLAUR domain containing 3)
- PLXDC1 (plexin domain containing 1)
- SNRPD1 (small nuclear ribonucleoprotein D1 polypeptide)
- IKBKB (inhibitor of nuclear factor kappa B kinase subunit beta)
- GPER1 (G protein-coupled estrogen receptor 1)
- EEF1AKMT3 (EEF1A lysine methyltransferase 3)
- SNX22 (sorting nexin 22)
- ACER2 (alkaline ceramidase 2)
- NEK3 (NIMA related kinase 3)
- ZC4H2 (zinc finger C4H2-type containing)
- MED6 (mediator complex subunit 6)
- ZBED11 (zinc finger BED-type containing 11)
- KCTD9 (potassium channel tetramerization domain containing 9)
- BLZF1 (basic leucine zipper nuclear factor 1)
- ADRA2C (adrenoceptor alpha 2C)
- CBFB (core-binding factor subunit beta)
- NTN4 (netrin 4)
- BEND6 (BEN domain containing 6)
- VPS13B (vacuolar protein sorting 13 homolog B)
- RPL37 (ribosomal protein L37)
- CYREN (cell cycle regulator of NHEJ)
- MTFR2 (mitochondrial fission regulator 2)
- USP7 (ubiquitin specific peptidase 7)
- POLR2D (RNA polymerase II subunit D)
- CFAP161 (cilia and flagella associated protein 161)
- DRC10 (dynein regulatory complex subunit 10)
- FUNDC2 (FUN14 domain containing 2)
- GLOD4 (glyoxalase domain containing 4)
- CEP85L (centrosomal protein 85L)
- CENPF (centromere protein F)
- ETV6 (ETS variant transcription factor 6)
- ATP6AP1 (ATPase H+ transporting accessory protein 1)
- SLC16A10 (solute carrier family 16 member 10)
- COG1 (component of oligomeric golgi complex 1)
- DSTN (destrin, actin depolymerizing factor)
- KLHDC7A (kelch domain containing 7A)
